Gene set: Azasetron-580 mg/kg in CMC-Rat-Intestine-1d
Species: Rattus norvegicus
Database: Enrichr library DrugMatrix
Set type: genes differentially expressed in rat or human cells and tissues after a compound
Resource: https://ntp.niehs.nih.gov/drugmatrix/

Up-regulated or higher (263):
Nme2 Anxa5 Fam120a Slc15a1 Nlgn2 Lyz2 Arid2 Ybx3 Msrb1 Fabp2 Top1 Dgat2 Pcmtd2 Tgoln2 Sars1 Chd4 Ak3 Cav1 Ola1 Agpat4 Asxl1 Ppp4r3a Prc1 Tagln Ndufa5
Atp5f1d Camk2b Tnf Cipc Muc17 Lsm5 Ndufa3 Herpud1 Gpx2 Khk Lsm14a Ece1 Hrk Rps15 Uba2 Dusp2 Pecr Katnbl1 Jup Psme2 Snrpb Wbp1l Mpnd Cyp3a18 Efr3a
Slc44a4 Myadm Atosb Vdac2 Slc2a2 Ndufv2 RGD1563521 Son Mgp Vegfa Tsc22d4 Trappc13 Rnasel Hprt1 Pgm5 Rpl23 Arf4 Dennd5a Srrm2 Nherf1 Sorbs2 Eef2 Scn4a Acta2 Slc6a8
Etf1 Klf4 Pgap6 Pcsk7 Itgb1 Anpep Atp5f1c Ibsp Mrps5 Tspan8 Adora3 Manf Myh11 Glod5 Cubn Abhd8 Copb2 H1f0 Rai14 Sparc Dcn Popdc2 Isyna1 Pmm2 Pmp22
Cldn7 Rad23b Stmn1 Hgs Tomm22 H2ax Perp Serbp1 Comtd1 Pld2 Cic Cavin3 Dpp4 Capn15 Col6a3 Tcp1 Psmc2 Tsen34 Ccna2 Tmem134 Smad5 Hspb6 Psmb3 Eif3h Lamb1
Flna Wbp2 Inhbe Serp1 Psma4 Pdlim1 Rexo2 Acy1 Ssr2 Npm1 Psmc4 Papss1 Fbl Tpm2 Ghdc Sms Smtn Sparcl1 Tnpo3 Plac8 Uqcrh Mmp2 Sctr Dgat1 Enpep
Rbm8a C1qbp Mpp1 Slc9a3 Tff3 Ccl6 Tacr1 Rab24 Mcrip2 Eif4a1 Cpsf3 Lcp1 Chst10 Usp5 Mrps27 Tnfsf12 Zg16 Slc7a9 Rbis Tmed9 Tmem176a Ubr7 Cyp4b1 Rab11a Cd74
Arl8b Lgals3 Hmga2 Tsc22d1 Ncoa1 Nedd4 Rps11 Gal Sorbs1 Hmgn1 Csrp1 Park7 Rps8 Adprs Baz1b Mgat3 Kdelr1 Gldc Mif Ak2 Tnc Pcolce Ifngr1 Banf1 Mdh2
Tardbp Mob4 Mrpl43 Hrg Tagln2 Pts Pilrb2l2 Serpini2 Cnn1 Dyrk2 Faap24 Baat Pck1 Cib1 Vps51 Mxd4 Wsb2 Ppp1r12c Hmgb2 Rassf4 Cog2 Slc7a7 Atp5mf Cfl1 Pdlim3
Cyb5a Ubl3 Cdk11bl1 Fkbp1a Dnajc9 Dohh Kank1 Med1 Dnase1l3 Ctdsp1 Nptxr Calm3 Laptm4b Ndufa10l1 Enpp3 Zfp598 Ldha Mavs Apoo Ilk Rrp7a Lamp1 Ubqln4 Tns1 Kcnn4
Ccdc47 Pabir1 Pdia5 Abcb6 Lgals1 Commd8 Ldhal1 Esd Cyp3a9 Fxr2 Sdcbp Wdr18 Brd2

Down-regulated or lower (337):
Aadac, Abcb10, Abhd6, Acaa2, Acadm, Acads, Acadvl, Acox1, Acp5, Acsl3, Ada, Adam10, Adh1c, Adh4, Adss2, Adtrp, Afg3l2, Akr1a1, Akr1b15, Akr1c14, Akr7a3, Amigo3, Anapc2, Apeh, Apoa1,
Araf, Arf5, Arpc1a, Atp13a1, Atp1b1, Atp2b1, Atp5f1a, Atp5mc1, Atp5mc2, Atp5mc3, Atp5pb, Atp5po, Atp6v1a, Atp6v1c1, Bcap31, Bpnt1, Bri3, Brox, Bsg, Btbd1, C17h6orf62-ps1, C18h18orf32, C1h11orf58, Calml4, Canx,
Casp7, Ccs, Ccz1, Cd53, Cdc50a, Cdh1, Cdh17, Cdhr5, Cdipt, Cds1, Cela1, Cept1, Cggbp1, Chchd3, Chgb, Ciao2a, Clps, Clpx, Cmbl, Cmpk1, Cnot8, Coa5, Comt, Cope, Cox19,
Cox5a, Cox7a2l, Cox7b, Coxfa4l3, Cpa1, Cpb1, Crb3, Cryzl1, Cs, Csde1, Ctrl, Ctsc, Ctss, Cul3, Cxcl12, Cyb5b, Ddc, Ddx27, Ddx6, Dek, Derl1, Dhrs11, Dhrs7, Dlg1, Dnlz,
Dnpep, Dpyd, Dsp, Dstn, Echs1, Si, Eef1e1, Egln1, Ei24, Eif2s2, Eif5, ELA2, Epcam, Ephx2, Etnk1, Fabp1, Fgfr2, Fth1, Fuom, Fxyd3, G3bp2, Gadd45a, Gda, Ggh, Ghrl,
Gk, Gp2, Gsta2, Gstp1, Guk1, Hacd2, Hadh, Hadhb, Hnrnpa1, Hnrnpk, Hopx, Hpgd, Hspa8, Hspe1, Idh3g, Igfbp5, Immt, Itpr3, Ivns1abp, Jchain, Kansl1l, Kcna2, Kiaa1191, Klf5, Pnp,
Kmt5c, Kti12, Lad1, Ldhd, LOC100910973, LOC120101643, LOC120102456, LOC366772, LOC685548, Lrpprc, Ltbp4, Macrod1, Maf1, Mag, Maob, Map4k3, Me1, Med25, Mgst1, Mims1, Mkrn1, Mpc1, Mpst, Mrfap1, Mrpl15,
Mrpl28, Mrpl53, Mrpl9, Mrps12, Mrps16, Mrps23, Mrps24, Ms4a7, Mtarc2, Mtch2, Mvk, Myh9, Naaa, Ndufb11, Ndufb8, Nfe2l2, Cbfb, Nnt, Npc2, Nqo1, Nubp1, Orai1, Otc, Oxsr1, P4hb,
Papss2, Pbld1, Pccb, Pcsk6, Pde6d, Pfdn5, Pgc, Pgcka1, Pgk1, Phb2, Pias1, Pigr, Pitpnb, Pla2g1b, Plaat3, Plcg1, Plet1, Plin3, Plpbp, Plrg1, Pnrc2, Pole4, Postn, Ppa1, Ppp1cb,
Ppp1cc, Ppp2r1b, Prap1, Prdx1, Prelid1, Prp2, Prr13, Psma6, Psmb7, Psme1, Psme4, Ptgr1, Pttg1ip, Rab11b, Rab6a, Rack1, Rbm39, RGD1561181, RGD1564906, RGD1565157, Rnase4, Rnaset2, Rnf7, Rnh1, Rnpep,
Rpia, Rpl12, Rpl32, Rpl39, Rpl6, Rps10, Rps17, Rps19, Rps20, Rps3a, Rps6, Rpsa, RT1-Da, RT1-DMa, S100a13, S100a16, S100g, Sar1b, Sc5d, Scarb1, Sdf4, Sdhb, Sdhd, Selenof, Selenop,
Sephs2, Sert1, Shisa5, Sirt7, Slc12a2, Slc22a18, Slc25a10, Slc34a2, Slc38a2, Slc39a4, Slc40a1, Slc4a7, Slc5a1, Slco2b1, Slpi, Snrpel1, Snx3, Sod1, Srsf11, Srsf5, Sub1, Sycn, Taldo1, Tbca, Tff1,
Tfrc, Timm10, Timm23, Timm8a1, Tmed7, Tmem14c, Tmem205, Tmem223, Tmem256, Tmem65, Tmlhe, Tmt1a, Tprg1l, Tpt1, Trap1, Trpv6, Tubb4b, Txn1, Txndc15, Ubqln1, Ugdh, Ugp2, UGT1A6, Ugt2b7, Unc5a,
Upp1, Uqcrc2, Use1, Uso1, Uxt, Vkorc1, Vmp1, Vps29, Wdfy1, Yrdc, Zbtb7a, Zfp410
